CPC020 PC3 24H-BRD-A82307304-10.0
Homo sapiens, Enrichr library LINCS L1000 Chem Pert

Set type: genes differentially expressed after treatment with a drug or compound
Resource: https://clue.io/

Up-regulated or higher (51):
NRSN2, CCND1, ATF4, BRCA2, IDUA, DNMT3L, CEP104, GAR1, NPAS1, AAK1, DCAF11, AZI2, G6PC2, EIF4B, ATXN7L1, ADSL, CASP10, ASGR2, AKR1C2, CRY2, GNAI3, ZNF148, FMO2, RAB27A, CACNG4,
ZNF451, UTP25, ASMT, GHR, THRA, MOG, APOC4, RETREG2, SDHAF3, TRIM13, HNRNPH2, ABCF3, CACNG5, ARHGAP35, CLCNKB, NRTN, PTPRF, CLN5, CRTC3, DNTTIP2, CHRNG, ATP6V0C, DSG2, NVL, PROS1,
AKR1C1

Down-regulated or lower (23):
- DDAH1 (dimethylarginine dimethylaminohydrolase 1)
- ALOX12 (arachidonate 12-lipoxygenase, 12S type)
- AMD1 (adenosylmethionine decarboxylase 1)
- JADE2 (jade family PHD finger 2)
- PTPRF (protein tyrosine phosphatase receptor type F)
- GUCY1A2 (guanylate cyclase 1 soluble subunit alpha 2)
- ASAP2 (ArfGAP with SH3 domain, ankyrin repeat and PH domain 2)
- GABRG2 (gamma-aminobutyric acid type A receptor subunit gamma2)
- IKBKE (inhibitor of nuclear factor kappa B kinase subunit epsilon)
- AKT1 (AKT serine/threonine kinase 1)
- ANKHD1 (ankyrin repeat and KH domain containing 1)
- FOLH1 (folate hydrolase 1)
- HAVCR1 (hepatitis A virus cellular receptor 1)
- DTNA (dystrobrevin alpha)
- LINC01565 (long independently transcribed non-coding RNA 1565)
- RAE1 (ribonucleic acid export 1)
- IKBKB (inhibitor of nuclear factor kappa B kinase subunit beta)
- CEP97 (centrosomal protein 97)
- CNOT4 (CCR4-NOT transcription complex subunit 4)
- EED (embryonic ectoderm development)
- ASS1 (argininosuccinate synthase 1)
- HLA-DMA (major histocompatibility complex, class II, DM alpha)
- EIF4EBP1 (eukaryotic translation initiation factor 4E binding protein 1)
